Osteomodulin Arginine-Rich Controling Egf GSE144295 1
Mus musculus, Enrichr library RNAseq Automatic GEO Signatures Mouse

Study: GSE144295
Set type: genes differentially expressed between conditions of a GEO RNA-seq study

Up-regulated or higher (250):
2310022B05Rik, Aar2, Abhd2, Acot1, Acot7, Acsf2, Adcy3, Adgrg1, Agpat4, Aif1l, Ak1, Aldh18a1, Aldh1a2, Amdhd1, Amot, Ano10, Anxa5, Apod, Aqp9, Atp6ap1, Avpr1a, AW551984, Axl, B3gnt9, Babam2,
Bace2, Bcap31, Bgn, Btd, C1qa, C4b, Ca8, Calcrl, Capns1, Ccni, Cd3e, Ces2g, Cldn1, Clip3, Clptm1, Cmtm3, Col1a1, Coxfa4l2, Cpz, Crtap, Cst3, Ctsa, Cybrd1, Cyp2c23, Cyp2e1,
Cyp4v3, D630003M21Rik, Dcakd, Dhdds, Dipk1b, Dnajc30, Dpysl2, Dym, Eef2, Efemp2, Egflam, Lbp, Eif3l, Eif4ebp2, Elp3, Emc10, Emp3, Eno1, Nbl1, Ephx2, Evx1, Fads1, Faim2, Fam234a, Fbl-ps2,
Fbln5, Fbxl16, Fbxw8, Fcgrt, Fcrl2, Fig4, Fkbp10, Fkbp9, Fxyd6, Ganab, Gdi2, Glb1, Glmp, Gm10359, Gm12671, Gm28635, Gm2a, Gm8116, Gm8797, Got2, Gpc6, Gpi1, Gpx3, Grn, H2-Ab1,
Hacd3, Hexa, Hmgn2-ps, Hsd17b11, Hspb1, Ifi30, Igfbp4, Igfbp6, Irf2bp1, Itm2c, Kars1, Kctd17, Klhl13, Lamp1, Laptm4b, Laptm5, Litaf, Lix1l, Lman2l, Lmf1, Lrrc61, Ly6e, Ly6k, Map2k6, Mc5r,
Melk, Mfap2, Mfge8, Mgp, Mob3b, Mpzl1, Mustn1, Naglu, Napsa, Ndc1, Ndp, Ndrg3, Nfatc4, Npdc1, Nucks1, Nupr1, Nusap1, Orai1, P4hb, Pcdhb2, Pcolce, Pdk2, Pdk3, Pigs, Pigt,
Pla2g15, Plac9, Plbd2, Pltp, Pnrc1, Rbp4, Prcp, Prps2, Prrg3, Psapl1, Ptger2, Qsox1, Rab11b, Racgap1, Rcn3, Rec8, Reep6, Retsat, Rftn2, Rnasek, Ror1, Rpn1, Rpn2, Rrad, Rtl6,
Rtl8c, Rtn2, Scamp2, Scarb1, Scn1b, Scpep1, Selenbp1, Serpina3n, Serpinh1, Sft2d2, Shisa5, Sil1, Slc29a3, Slc39a9, Slc40a1, Slc46a1, Slc49a4, Slc5a6, Slc67a1, Slc7a7, Slco2b1, Smoc2, Smpd1, Snta1, Sod3,
Sostdc1, Sparc, Sqstm1, Ssr1, St6galnac6, Steap3, Stom, Stt3a, Tcf21, Tent5c, Tgfb3, Tgfbi, Tm9sf4, Tmed10, Tmem109, Tmem115, Tmem119, Tmem158, Tmem176a, Tmem176b, Tmem182, Tmem229b, Tmem231, Tmem43, Tmem45a,
Tmem86a, Tmem98, Tnfrsf23, Tnfsf12, Tox2, Traf3ip2, Trf, Trim29, Trim32, Trim35, Tspan7, Ubb-ps, Ubl7, Ucp2, Unc45b, Upk2, Vat1, Vim, Wbp2, Wdtc1, Wfikkn2, Wnt2, Ybx3, Zkscan17, Zmat3

Down-regulated or lower (249):
2410002F23Rik, 2610005L07Rik, 6820431F20Rik, 9330151L19Rik, Abcc10, Abcc5, AC149090.1, AC152063.15, Acrbp, Adamts10, Adarb2, Akap8l, Alkbh1, Als2cl, Amn1, Amy1, Ankdd1a, Ankrd10, Ankrd16, Ankrd23, Ankrd24, Anks3, Ankzf1, Arglu1, Atat1,
Atf4, Atg9b, Atp10d, BC005561, Bmal2, Ccdc17, Ccdc62, Ccnl1, Ccnl2, Ccnt2, Cd209c, Cd46, Celf3, Cenatac, Cep95, Ces1d, Chka, Chkb, Clasrp, Clca3a1, Clec2d, Clk1, Clk2, Clk4, Col11a2,
Coro6, Dennd6b, Dnhd1, Doc2g, Dot1l, Dqx1, Dtx3, Dvl1, Dynlt1c, E4f1, Eml5, Erdr1x, Esco1, Fam193b, Fbxo5, Gabbr1, Gata3os, Gbp4, Ggnbp1, Gm12258, Gm13204, Gm13722, Gm14391, Gm17022, Gm17131,
Gm20605, Gm21092, Gm28042, Gm3636, GM42688, GM43518, Gm45038, Gm6483, Gnl3, Gpc2, Grk1, Gstm6, Gstm7, Gtpbp2, H2-K2, H2-Q10, H2-Q5, Ppox, Hexd, Hnrnph1, Hoxa3, Hoxa5, Hoxb3, Hoxb6, Hoxd4,
Icosl, Ikbke, Ints6l, Iqank1, Jmjd6, Khdc4, Kifc2, Klhdc8b, Klhl17, Lama1, Lama5, Leng8, Lime1, Lmntd2, Sap25, Ltk, Luc7l, Luc7l2, Luc7l3, Map3k14, Map3k8, Mapk8ip3, Mast1, Mdm4, Metap1d,
Mettl17, Mettl25b, Mettl28, Mrgbp, Mroh6, Mst1r, Mtcp1, Mtx3, Myo19, Naip5, Naip6, Napb, Nfkbiz, Nopchap1, Nxf1, Oas1b, Ocel1, Odf2l, Ogt, Or2y7, Or51ab3, Pank4, Paxbp1, Pcsk4, Pdia2,
Per3, Perm1, Phf1, Pick1, Pisd-ps1, Pisd-ps2, Plcd3, Plcxd1, Plekhn1, Pnisr, Ppcdc, Ppp4r1l-ps, Prelp, Prl8a1, Prpf38b, Psg16, Ptbp2, Pwwp3a, Rad9b, Rasa2, Rassf1, Rbm5, Rexo5, Rgl2, Rgs11,
RP23-313J14.7, Rps6kb2, Rsrp1, Rtel1, Samd4, Sapcd1, Setd4, Sfi1, Sfswap, Shfl, Slc25a27, Slc25a37, Slc2a4rg-ps, Slc4a3, Slc7a3, Sltm, Slx1b, Smg5, Snapc3, Snhg11, Snhg16, Snrnp70, Sp110-ps1, Spaca6, Spag1,
Srek1, Srpk1, Srsf11, Srsf5, Sspo, Sugp2, Supt20, Taf1a, Tagap1, Tha1, Tia1, Tle2, Tmem72, Tnfrsf25, Tnni2, Trim39, Trim68, Trmt13, Ttc14, Ttc6, Ttll10, Ttll3, Tubgcp3, Tubgcp5, Ulk3,
Upf3b, Vegfa, Wdfy1, Wsb1, Ypel2, Zbtb48, Zc3h11a, Zc3h12a, Zc3h7a, Zcchc7, Zfc3h1, Zfp101, Zfp276, Zfp408, Zfp57, Zfp641, Zfp692, Zfp783, Zfp862-ps, Zfp950, Zfp970, Zgpat, Zim1, Zkscan3
